Organism: Mus musculus
Source: Enrichr library RNAseq Automatic GEO Signatures Mouse
Set type: genes differentially expressed between conditions of a GEO RNA-seq study

Up-regulated or higher (250):
Vma21, Hmcn1, Hprt1, Hacd1, Ntng2, Castor2, Hspb7, Rab40b, Ttyh2, Lrtm2, Tmem263, Madd, Azin1, Lnpk, Sema5a, Zmat3, Kif11, Cecr2, Ube2u, Fsd1l, Foxo6, Smtnl2, Slc30a1, Hoxc8, Oga,
Lims1, Slc44a1, Ncam1, Nfatc2, Trp53i11, Sox4, Atrnl1, Mettl15, Sh3pxd2a, Dusp10, Glcci1, Eid1, Scn3a, Camk2b, Hdac9, Spire1, Col3a1, St8sia2, Fam171b, Casp3, Uchl1, Nxn, Camk2d, Nav2, S100a4,
Tead4, Dll4, Igip, Flrt2, Serpinb1c, Lrp2bp, Mrtfa, Paqr9, Cpeb2, Myo1a, Nopchap1, Serpinb1a, Kcnn3, Tceal8, Adamts12, Traf3, Runx1, Kctd12, Panx1, Ankrd10, Cfap77, Tceal5, Cadm1, Sbk1, Tmem252,
Rabep2, Spry1, Cpd, Vash2, Pcdh12, Hmgn2-ps, Adora1, Slc43a2, Wdr31, Gm8711, Lrrtm3, Cpne2, Neu2, Sptssa, Mob1b, Shisal1, Aspn, Trim35, Cspg4, Psd3, Plp2, Sbk2, Tet3, Nrep, E2f2,
Arl4c, GM9864, Arhgap28, Spats2, Dpy19l3, Marcks, Ppic, Phex, Mdga1, Ano3, Pik3ip1, Pxdn, Cd276, Vav3, Cntnap2, Gm31663, Cfl2, Tet1, Cacna2d4, Sdc2, Sema6c, Ccdc136, Tnfaip3, Pou4f1, Asap2,
Raver2, Trim7, Scin, Ctnna3, Plekho1, F2r, Rgma, Strn4, Tenm4, Megf10, Cstad, Map1b, Mki67, Sos1, Maml3, Akap5, Rnf150, Cd109, Slc38a6, Map3k7cl, Hspa2, Sema3a, Galnt7, Inppl1, Ypel2,
Pbx1, Ets2, Klhl23, Mybph, Fscn1, HIST1H2AP, Shisa4, Krt222, Yy2, Cxxc5, 1110002E22Rik, Brwd3, Gpr137c, Camk1d, Hs2st1, Ogfrl1, Exph5, Lix1, AC152063.15, Prex1, Ppp1r14c, Plxnd1, Ptx3, Gm10118, Fam227a,
Scd2, Cilp, Tspan13, Tceal7, Cxadr, Actg2, Bcl6b, Gramd1b, Or2h2b, Tmem178b, Fhl1, Sobp, Pax7, Gm7609, Nos2, Zfp641, Hectd2, Sspn, Lpar4, Prrg1, Epgn, Eda2r, Lrp4, Dnmt3a, Ttc9,
Sec14l5, Tanc2, Atp1b4, Map1a, Tnfrsf19, Rap2c, Itgb1, Tmem158, Wnt5a, Ccdc192, Atcay, Prepl, Pik3c2b, Farp1, Gxylt2, Plcl2, Gdf11, Adcyap1r1, Xpr1, Lum, Rara, Ano1, Ptpn4, Serinc5, Dipk2a,
Kif18a, Gsap, Gga2, Rbfox2, Prr12, Mid2, Ttc7, Mustn1, Btbd8, Gpsm2, Cdcp1, Abat, Rtl1, GM10040, Itgav, Necab1, Wdr13, Itm2a, Prc1, Plekhh2, Fbxo17, Gm9821, Qsox1, Fam53b, Dyrk1b

Down-regulated or lower (250):
2310057M21Rik, Aars1, Aarsd1, Abra, Acta2, Acvr2a, Adamts1, Adcy4, Ahsa1, Akt2, Alpk2, Alpl, Ampd1, Angptl7, Ankrd9, Anxa3, Arhgdib, Arl3, Atf4, Banp, C1qb, C2cd2, C3, C4b, Calm1,
Cbr1, Ccdc22, Ccdc25, Ccdc50, Ccl6, Cdh4, Cdnf, Cebpz, Cep85, Ciapin1, Clu, Cntfr, Coq9, Cpm, Crcp, Ctsd, Dcun1d2, Ddit3, Ddrgk1, Dgcr6, Dnaja1, Dnajb2, Dnttip2, Dok7, Dpp9,
DUSP13, Ech1, Edf1, Edn1, Eif4a-ps4, Ercc5, Etfb, Eya1, Fabp3, Fam107a, Fam120b, Fam50a, Flcn, Ftl1, Fv1, Gaa, Gbp10, Gm10052, Gm10443, Gm12338, Gm15387, Gm15426, Gm15459, Gm15801, Gm17087,
Gm2223, Gm4202, Gm43302, Gm43802, Gm5641, Gm7887, Gm8783, Gm9830, Gm9847, Gnl2, Gnl3, Gpat3, Gpatch4, Gpd2, Gps2, Gpt2, Gpx3, Grem2, Gstm1, Gstm2, Gstp1, Gtf2f1, Guk1, Haus5, Hsd17b8,
Hsp90aa1, Hspa8, Hsph1, Ifi205, Ifrd1, Ighm, Il15ra, Il33, Impact, Impdh2, Irs1, Irs2, Kbtbd12, Kcnab1, Kcnf1, Kcnma1, Klf10, Klk10, Kpna2rt, Lamtor2, Laptm4b, Las1l, Leng8, Lims2, Lpin1,
Lrrc52, Ly6a, Ly6c1, Maob, Map3k6, Mapk1ip1, Mars1, Mettl22, Mib1, Mrm3, Mrpl14, Mrps18a, Msrb3, Mstn, Mt2, Psap, Myh7b, Myl10, Myl6, Myl9, Mylk2, Myod1, Narf, Ndufs8, Nfil3,
Nherf2, Nob1, Nolc1, Nop2, Npr3, Nprl2, Nr1h3, Nr4a3, Ntmt2, Nudc, Optn, Id3, Osgin1, P4ha2, Paf1, Pde4d, Pde7a, Pdlim7, Perm1, Phb1, Pi16, Pkp4, Plekhb1, Plin4, Plin5,
Pnck, Polh, Rbp7, Pop5, Ppp1r27, Ppp1r3c, Prima1, Prkab2, Prkag1, Pvr, Qtrt2, Rab30, Ramp2, Ranbp3, Rapsn, Rcan1, Rdm1, Retsat, Rilpl1, Rnps1-ps, Rock2, Rorc, Rrp15, Rsrp1, Rxrg,
Sars1, Sbds, Sdc4, Sec31b, Skic8, Slc20a1, Slc25a39, Slc38a2, Slc38a3, Slc4a4, Slc60a2a, Slx4, Snrpd2, Snrpd3, Snrpn, Xdh, Sptan1, Sqor, Srxn1, Stac3, Stbd1, Stip1, Tagap, Tagap1, Tcim,
Tecpr2, Thbd, Tinagl1, Tmem140, Tmem143, Tnnc2, Tom1, Trap1, Trip10, Txnip, Txnrd1, Ubb-ps, Ubc, Ucp3, Uqcc1, Vamp1, Vegfa, Xtbd1, Zbtb16, Zdhhc23, Zfand2a, Zfp180, Zmat5, Znhit1, Zpr1

Set: Precise Cug Myotonic Dystrophy GSE127809 1
Study: GSE127809
